UMI-77
Homo sapiens, Enrichr library Proteomics Drug Atlas 2023

Set type: proteins whose abundance changes after treatment with a compound
Resource: https://www.nature.com/articles/s41587-022-01539-0

Up-regulated or higher (143):
- ABCA3 (ATP binding cassette subfamily A member 3)
- ABLIM3 (actin binding LIM protein family member 3)
- ADGRF1 (adhesion G protein-coupled receptor F1)
- AGTRAP (angiotensin II receptor associated protein)
- AKNA (AT-hook transcription factor)
- ALAS1 (5'-aminolevulinate synthase 1)
- AMOTL1 (angiomotin like 1)
- ANGPTL4 (angiopoietin like 4)
- ANK2 (ankyrin 2)
- APLP1 (amyloid beta precursor like protein 1)
- ASAP2 (ArfGAP with SH3 domain, ankyrin repeat and PH domain 2)
- ASB3 (ankyrin repeat and SOCS box containing 3)
- BCAR3 (BCAR3 adaptor protein, NSP family member)
- CCDC150 (coiled-coil domain containing 150)
- CCDC82 (coiled-coil domain containing 82)
- CEPT1 (choline/ethanolamine phosphotransferase 1)
- CHCHD6 (coiled-coil-helix-coiled-coil-helix domain containing 6)
- CNPY2 (canopy FGF signaling regulator 2)
- COPS7A (COP9 signalosome subunit 7A)
- COQ4 (coenzyme Q4)
- CORO2B (coronin 2B)
- COX11 (cytochrome c oxidase copper chaperone COX11)
- CYCS (cytochrome c, somatic)
- CYP1A1 (cytochrome P450 family 1 subfamily A member 1)
- CYP4F11 (cytochrome P450 family 4 subfamily F member 11)
- CYP4V2 (cytochrome P450 family 4 subfamily V member 2)
- DES (desmin)
- DMTF1 (cyclin D binding myb like transcription factor 1)
- DOCK11 (dedicator of cytokinesis 11)
- ELK1 (ETS transcription factor ELK1)
- EPB41L1 (erythrocyte membrane protein band 4.1 like 1)
- EXOSC2 (exosome component 2)
- FAM110C (family with sequence similarity 110 member C)
- FAM241B (family with sequence similarity 241 member B)
- FBXL15 (F-box and leucine rich repeat protein 15)
- FHIT (fragile histidine triad diadenosine triphosphatase)
- FKBP1A (FKBP prolyl isomerase 1A)
- FOSL1 (FOS like 1, AP-1 transcription factor subunit)
- FTL (ferritin light chain)
- FUNDC1 (FUN14 domain containing 1)
- FXN (frataxin)
- GCLM (glutamate-cysteine ligase modifier subunit)
- GDF15 (growth differentiation factor 15)
- GJB3 (gap junction protein beta 3)
- GLRX2 (glutaredoxin 2)
- GNG5 (G protein subunit gamma 5)
- GPAT3 (glycerol-3-phosphate acyltransferase 3)
- GPX4 (glutathione peroxidase 4)
- GTPBP2 (GTP binding protein 2)
- HAS3 (hyaluronan synthase 3)
- HBA1 (hemoglobin subunit alpha 1)
- ICMT (isoprenylcysteine carboxyl methyltransferase)
- IDH3G (isocitrate dehydrogenase (NAD(+)) 3 non-catalytic subunit gamma)
- IFRD1 (interferon related developmental regulator 1)
- IRS2 (insulin receptor substrate 2)
- JUN (Jun proto-oncogene, AP-1 transcription factor subunit)
- JUNB (JunB proto-oncogene, AP-1 transcription factor subunit)
- KGD4 (alpha-ketoglutarate dehydrogenase subunit 4)
- KMT2B (lysine methyltransferase 2B)
- LAMB3 (laminin subunit beta 3)
- LAMC2 (laminin subunit gamma 2)
- MAGEA6 (MAGE family member A6)
- MAP1LC3B2 (microtubule associated protein 1 light chain 3 beta 2)
- MEAK7 (MTOR associated protein MEAK7)
- METTL22 (methyltransferase 22, Kin17 lysine)
- MICAL2 (microtubule associated monooxygenase, calponin and LIM domain containing 2)
- MT2A (metallothionein 2A)
- MYO3A (myosin IIIA)
- MYZAP (myocardial zonula adherens protein)
- NAV3 (neuron navigator 3)
- NFYA (nuclear transcription factor Y subunit alpha)
- NIBAN1 (niban apoptosis regulator 1)
- NOP10 (NOP10 ribonucleoprotein)
- NPC1 (NPC intracellular cholesterol transporter 1)
- NPHP3 (nephrocystin 3)
- NPHP4 (nephrocystin 4)
- NR1D2 (nuclear receptor subfamily 1 group D member 2)
- NRP1 (neuropilin 1)
- NT5E (5'-nucleotidase ecto)
- OGDH (oxoglutarate dehydrogenase)
- PAAF1 (proteasomal ATPase associated factor 1)
- PGPEP1 (pyroglutamyl-peptidase I)
- PIP4P2 (phosphatidylinositol-4,5-bisphosphate 4-phosphatase 2)
- PLAU (plasminogen activator, urokinase)
- PLAUR (plasminogen activator, urokinase receptor)
- PLIN2 (perilipin 2)
- PPP1R26 (protein phosphatase 1 regulatory subunit 26)
- PPP6R1 (protein phosphatase 6 regulatory subunit 1)
- PRAG1 (PEAK1 related, kinase-activating pseudokinase 1)
- PRDM2 (PR/SET domain 2)
- PSPH (phosphoserine phosphatase)
- PYROXD1 (pyridine nucleotide-disulphide oxidoreductase domain 1)
- RBM20 (RNA binding motif protein 20)
- RFNG (RFNG O-fucosylpeptide 3-beta-N-acetylglucosaminyltransferase)
- RNF5 (ring finger protein 5)
- RPA2 (replication protein A2)
- SDC4 (syndecan 4)
- SEC62 (SEC62 preprotein translocation factor)
- SELENOI (selenoprotein I)
- SEMA7A (semaphorin 7A (JohnMiltonHagen blood group))
- SERPINB8 (serpin family B member 8)
- SERPINE1 (serpin family E member 1)
- SESN2 (sestrin 2)
- SH2B3 (SH2B adaptor protein 3)
- SH3RF2 (SH3 domain containing ring finger 2)
- SIPA1L2 (signal induced proliferation associated 1 like 2)
- SLC25A28 (solute carrier family 25 member 28)
- SLC25A37 (solute carrier family 25 member 37)
- SLC25A39 (solute carrier family 25 member 39)
- SLC3A2 (solute carrier family 3 member 2)
- SLC45A1 (solute carrier family 45 member 1)
- SLC6A9 (solute carrier family 6 member 9)
- SLC7A11 (solute carrier family 7 member 11)
- SLFN5 (schlafen family member 5)
- SMARCD3 (SWI/SNF related BAF chromatin remodeling complex subunit D3)
- SNRPD1 (small nuclear ribonucleoprotein D1 polypeptide)
- SRSF11 (serine and arginine rich splicing factor 11)
- SRXN1 (sulfiredoxin 1)
- STC2 (stanniocalcin 2)
- SYNE3 (spectrin repeat containing nuclear envelope family member 3)
- TARDBP (TAR DNA binding protein)
- TEN1 (TEN1 subunit of CST complex)
- TFCP2 (transcription factor CP2)
- TIMP1 (TIMP metallopeptidase inhibitor 1)
- TLCD4 (TLC domain containing 4)
- TMEM200A (transmembrane protein 200A)
- TMEM65 (transmembrane protein 65)
- TMPO (thymopoietin)
- TNFRSF6B (TNF receptor superfamily member 6b)
- TPD52L1 (TPD52 like 1)
- TRAF3 (TNF receptor associated factor 3)
- TRIB3 (tribbles pseudokinase 3)
- TRIM16 (tripartite motif containing 16)
- TSSC4 (tumor suppressing subtransferable candidate 4)
- TUBE1 (tubulin epsilon 1)
- TXNRD1 (thioredoxin reductase 1)
- UBL4A (ubiquitin like 4A)
- ULBP1 (UL16 binding protein 1)
- UPP1 (uridine phosphorylase 1)
- WDR25 (WD repeat domain 25)
- ZFP36L1 (ZFP36 like 1 zinc finger CCCH-type)
- ZNF385B (zinc finger protein 385B)
- ZNF689 (zinc finger protein 689)

Down-regulated or lower (144):
- AARSD1 (alanyl-tRNA synthetase domain containing 1)
- ABCA12 (ATP binding cassette subfamily A member 12)
- ACTN4 (actinin alpha 4)
- ADI1 (acireductone dioxygenase 1)
- AHR (aryl hydrocarbon receptor)
- ALDOA (aldolase, fructose-bisphosphate A)
- APBB1 (amyloid beta precursor protein binding family B member 1)
- APLF (aprataxin and PNKP like factor)
- ATF6B (activating transcription factor 6 beta)
- AXIN2 (axin 2)
- BAG4 (BAG cochaperone 4)
- BDNF (brain derived neurotrophic factor)
- BRSK2 (BR serine/threonine kinase 2)
- BRWD3 (bromodomain and WD repeat domain containing 3)
- BTG3 (BTG anti-proliferation factor 3)
- CACNB3 (calcium voltage-gated channel auxiliary subunit beta 3)
- CARHSP1 (calcium regulated heat stable protein 1)
- CCDC170 (coiled-coil domain containing 170)
- CELSR2 (cadherin EGF LAG seven-pass G-type receptor 2)
- CEMIP (cell migration inducing hyaluronidase 1)
- CENPM (centromere protein M)
- CKS2 (CDC28 protein kinase regulatory subunit 2)
- CLN3 (CLN3 lysosomal/endosomal transmembrane protein, battenin)
- CLSTN3 (calsyntenin 3)
- CMC4 (C-X9-C motif containing 4)
- CNTLN (centlein)
- COA5 (cytochrome c oxidase assembly factor 5)
- CRLF1 (cytokine receptor like factor 1)
- CYB5A (cytochrome b5 type A)
- CYBRD1 (cytochrome b reductase 1)
- CYP24A1 (cytochrome P450 family 24 subfamily A member 1)
- CYTH3 (cytohesin 3)
- DENND5A (DENN domain containing 5A)
- DENND5B (DENN domain containing 5B)
- DEPDC7 (DEP domain containing 7)
- DOHH (deoxyhypusine hydroxylase)
- ERF (ETS2 repressor factor)
- FAM161A (FAM161 centrosomal protein A)
- FANCM (FA complementation group M)
- FAR1 (fatty acyl-CoA reductase 1)
- FAT3 (FAT atypical cadherin 3)
- FBXO5 (F-box protein 5)
- FDFT1 (farnesyl-diphosphate farnesyltransferase 1)
- GIN1 (gypsy retrotransposon integrase 1)
- GKAP1 (G kinase anchoring protein 1)
- GLT8D2 (glycosyltransferase 8 domain containing 2)
- GLUL (glutamate-ammonia ligase)
- GNB5 (G protein subunit beta 5)
- GPBP1 (GC-rich promoter binding protein 1)
- GPRASP2 (G protein-coupled receptor associated sorting protein 2)
- HELLS (helicase, lymphoid specific)
- HLA-B (major histocompatibility complex, class I, B)
- HOXA9 (homeobox A9)
- HOXB4 (homeobox B4)
- IGF1R (insulin like growth factor 1 receptor)
- ITGA7 (integrin subunit alpha 7)
- IVNS1ABP (influenza virus NS1A binding protein)
- JRKL (JRK like)
- KITLG (KIT ligand)
- LSM11 (LSM11, U7 small nuclear RNA associated)
- LTBP1 (latent transforming growth factor beta binding protein 1)
- MCFD2 (multiple coagulation factor deficiency 2, ER cargo receptor complex subunit)
- MEGF8 (multiple EGF like domains 8)
- MEX3C (mex-3 RNA binding family member C)
- MSMO1 (methylsterol monooxygenase 1)
- MTSS2 (MTSS I-BAR domain containing 2)
- NAA40 (N-alpha-acetyltransferase 40, NatD catalytic subunit)
- NACC2 (NACC family member 2)
- NARF (nuclear prelamin A recognition factor)
- NFE2L3 (NFE2 like bZIP transcription factor 3)
- NPNT (nephronectin)
- NQO1 (NAD(P)H quinone dehydrogenase 1)
- NUCB1 (nucleobindin 1)
- ODC1 (ornithine decarboxylase 1)
- PACRGL (parkin coregulated like)
- PCLAF (PCNA clamp associated factor)
- PDK2 (pyruvate dehydrogenase kinase 2)
- PEG10 (paternally expressed 10)
- PLK2 (polo like kinase 2)
- POFUT3 (protein O-fucosyltransferase 3)
- POLQ (DNA polymerase theta)
- POLR2I (RNA polymerase II subunit I)
- POMT1 (protein O-mannosyltransferase 1)
- PRKD3 (protein kinase D3)
- PSRC1 (proline and serine rich coiled-coil 1)
- PTMA (prothymosin alpha)
- RAB26 (RAB26, member RAS oncogene family)
- RBMXL2 (RBMX like 2)
- RGN (regucalcin)
- RHOBTB3 (Rho related BTB domain containing 3)
- RILPL2 (Rab interacting lysosomal protein like 2)
- RMDN2 (regulator of microtubule dynamics 2)
- RTL6 (retrotransposon Gag like 6)
- RUFY3 (RUN and FYVE domain containing 3)
- SAP30L (SAP30 like)
- SCARA3 (scavenger receptor class A member 3)
- SCD (stearoyl-CoA desaturase)
- SCD5 (stearoyl-CoA desaturase 5)
- SCG2 (secretogranin II)
- SDHB (succinate dehydrogenase complex iron sulfur subunit B)
- SEMA4F (ssemaphorin 4F)
- SEMA4G (semaphorin 4G)
- SERF2 (small EDRK-rich factor 2)
- SKP2 (S-phase kinase associated protein 2)
- SLC25A21 (solute carrier family 25 member 21)
- SLC43A2 (solute carrier family 43 member 2)
- SLC6A6 (solute carrier family 6 member 6)
- SNCA (synuclein alpha)
- SORT1 (sortilin 1)
- SOX12 (SRY-box transcription factor 12)
- SUMF1 (sulfatase modifying factor 1)
- SYN2 (synapsin II)
- SYTL2 (synaptotagmin like 2)
- SYTL3 (synaptotagmin like 3)
- TANK (TRAF family member associated NFKB activator)
- TET2 (tet methylcytosine dioxygenase 2)
- TGFB1I1 (transforming growth factor beta 1 induced transcript 1)
- TIMM10 (translocase of inner mitochondrial membrane 10)
- TIMM8B (translocase of inner mitochondrial membrane 8 homolog B)
- TIPIN (TIMELESS interacting protein)
- TM2D3 (TM2 domain containing 3)
- TMEM131L (transmembrane 131 like)
- TOMM7 (translocase of outer mitochondrial membrane 7)
- TPGS2 (tubulin polyglutamylase complex subunit 2)
- TPM2 (tropomyosin 2)
- TPST1 (tyrosylprotein sulfotransferase 1)
- TRIB1 (tribbles pseudokinase 1)
- TST (thiosulfate sulfurtransferase)
- TTC38 (tetratricopeptide repeat domain 38)
- TTYH2 (tweety family member 2)
- USH2A (usherin)
- VWA1 (von Willebrand factor A domain containing 1)
- XRCC2 (X-ray repair cross complementing 2)
- ZBED8L (ZBED8 like)
- ZBTB44 (zinc finger and BTB domain containing 44)
- ZNF124 (zinc finger protein 124)
- ZNF2 (zinc finger protein 2)
- ZNF226 (zinc finger protein 226)
- ZNF268 (zinc finger protein 268)
- ZNF3 (zinc finger protein 3)
- ZNF618 (zinc finger protein 618)
- ZNF761 (zinc finger protein 761)
- ZNF791 (zinc finger protein 791)
- ZSWIM7 (zinc finger SWIM-type containing 7)
